TAK-733_hTERT-HPNE
Homo sapiens, Harmonizome dataset Tahoe Therapeutics Tahoe 100M Perturbation Atlas

TAK-733 perturbation in hTERT-HPNE cell line (Tahoe Therapeutics)

Set type: drug perturbation
Association: gene-drug perturbation associations by differential expression of gene following drug perturbation
Measurement: gene expression by RNA-seq

Increased expression (100):
FN1 COL6A3 INHBA HMGA2 NALF1 MYO10 MYH9 NAV1 COL6A2 AKAP12 TGFBI PAPPA CD44 JARID2 PRKG1 ADAMTS6 PITPNC1 EXT1 COL6A1 MMP1 HLA-B EEF2 PDE3A KCNMA1 MMAB
FBN1 ADAMTS12 STC1 ASPH HIVEP2 VEGFA HIPK2 EGFR GLIS3 GREM1 SERPINE1 DCBLD2 PLOD2 COL1A1 MACF1 B2M TRIO PLEC MAP4K4 AGAP1 CDH13 ITGB1 ZSWIM6 DST CALD1
VCL COL1A2 LAMC1 FRMD4A SAMD4A ARHGAP22 LIMS1 FLNA ITPR1 SEPTIN9 INTS6 LPP EMP1 SGIP1 LTBP1 MAGI2 COL5A1 AHNAK FAT1 ACTG1 CEMIP ROBO2 SIPA1L1 ITGA2 ABCA1
OXR1 LOXL2 SPARC KIAA1549L PALM2AKAP2 WNT5A PHLDA1 HDAC9 PRELID2 CLMP EGR1 PDLIM5 RAI14 ADGRB3 MICAL2 SEMA5A CD59 TIMP2 RUNX1 SFTPA2 IGF2 P4HB APP SLIT2 CXCL8

Decreased expression (100):
- VIM (vimentin)
- HSPA5 (heat shock protein family A (Hsp70) member 5)
- FAM13A (family with sequence similarity 13 member A)
- GOLGA4 (golgin A4)
- FTL (ferritin light chain)
- NAMPT (nicotinamide phosphoribosyltransferase)
- ELL2 (elongation factor for RNA polymerase II 2)
- SPAG9 (sperm associated antigen 9)
- PDE4D (phosphodiesterase 4D)
- ZNF292 (zinc finger protein 292)
- PTMA (prothymosin alpha)
- ERO1A (endoplasmic reticulum oxidoreductase 1 alpha)
- USP3 (ubiquitin specific peptidase 3)
- ADM (adrenomedullin)
- LCORL (ligand dependent nuclear receptor corepressor like)
- MDM2 (MDM2 proto-oncogene)
- MT2A (metallothionein 2A)
- YBX3 (Y-box binding protein 3)
- TOP2A (DNA topoisomerase II alpha)
- ADAM9 (ADAM metallopeptidase domain 9)
- MXI1 (MAX interactor 1, dimerization protein)
- RTN4 (reticulon 4)
- GAPDH (glyceraldehyde-3-phosphate dehydrogenase)
- HMGB2 (high mobility group box 2)
- NUP58 (nucleoporin 58)
- RNF145 (ring finger protein 145)
- REV3L (REV3 like, DNA directed polymerase zeta catalytic subunit)
- TAF1D (TATA-box binding protein associated factor, RNA polymerase I subunit D)
- CENPF (centromere protein F)
- RBPJ (recombination signal binding protein for immunoglobulin kappa J region)
- MAP4K5 (mitogen-activated protein kinase kinase kinase kinase 5)
- KDM3A (lysine demethylase 3A)
- CLINT1 (clathrin interactor 1)
- ARID4B (AT-rich interaction domain 4B)
- OGA (O-GlcNAcase)
- SRP54 (signal recognition particle 54)
- SLC2A3 (solute carrier family 2 member 3)
- SETD5 (SET domain containing 5)
- SUCO (SUN domain containing ossification factor)
- SRGN (serglycin)
- NOP58 (NOP58 ribonucleoprotein)
- RPS6 (ribosomal protein S6)
- MORF4L2 (mortality factor 4 like 2)
- S100A6 (S100 calcium binding protein A6)
- RPLP1 (ribosomal protein lateral stalk subunit P1)
- UGCG (UDP-glucose ceramide glucosyltransferase)
- NUCKS1 (nuclear casein kinase and cyclin dependent kinase substrate 1)
- HILPDA (hypoxia inducible lipid droplet associated)
- HELZ (helicase with zinc finger)
- PIK3C2A (phosphatidylinositol-4-phosphate 3-kinase catalytic subunit type 2 alpha)
- RPS2 (ribosomal protein S2)
- NPM1 (nucleophosmin 1)
- PNISR (PNN interacting serine and arginine rich protein)
- RLF (RLF zinc finger)
- CCNL1 (cyclin L1)
- CDC27 (cell division cycle 27)
- RB1CC1 (RB1 inducible coiled-coil 1)
- LGALS1 (galectin 1)
- WDR45B (WD repeat domain 45B)
- KMT2E (lysine methyltransferase 2E (inactive))
- UBA6 (ubiquitin like modifier activating enzyme 6)
- ANLN (anillin, actin binding protein)
- TNKS (tankyrase)
- FOXO3 (forkhead box O3)
- SMC4 (structural maintenance of chromosomes 4)
- XPO1 (exportin 1)
- TFG (trafficking from ER to golgi regulator)
- TMSB10 (thymosin beta 10)
- MAP3K2 (mitogen-activated protein kinase kinase kinase 2)
- RNMT (RNA guanine-7 methyltransferase)
- CNOT2 (CCR4-NOT transcription complex subunit 2)
- PHIP (PHIP subunit of CUL4-Ring ligase complex)
- RBM39 (RNA binding motif protein 39)
- NPEPPS (aminopeptidase puromycin sensitive)
- NDRG1 (N-myc downstream regulated 1)
- MSI2 (musashi RNA binding protein 2)
- PCBP2 (poly(rC) binding protein 2)
- FAM162A (family with sequence similarity 162 member A)
- MIS18BP1 (MIS18 binding protein 1)
- CKAP2 (cytoskeleton associated protein 2)
- RARS1 (arginyl-tRNA synthetase 1)
- P4HA1 (prolyl 4-hydroxylase subunit alpha 1)
- EPS8 (EGFR pathway substrate 8, signaling adaptor)
- HMGA1 (high mobility group AT-hook 1)
- ZNF654 (zinc finger protein 654)
- ACBD3 (acyl-CoA binding domain containing 3)
- GCC2 (GRIP and coiled-coil domain containing 2)
- ARL6IP1 (ARL6 interacting reticulophagy regulator 1)
- TAX1BP1 (Tax1 binding protein 1)
- SYAP1 (synapse associated protein 1)
- WDR43 (WD repeat domain 43)
- CHD1 (chromodomain helicase DNA binding protein 1)
- WSB1 (WD repeat and SOCS box containing 1)
- SEC24A (SEC24 homolog A, COPII component)
- NR4A2 (nuclear receptor subfamily 4 group A member 2)
- PSME4 (proteasome activator subunit 4)
- ECD (ecdysoneless cell cycle regulator)
- ADAM17 (ADAM metallopeptidase domain 17)
- COG5 (component of oligomeric golgi complex 5)
- TPX2 (TPX2 microtubule nucleation factor)
